CPC017 NPC 24H-pd 407824-10.0
Homo sapiens, Enrichr library LINCS L1000 Chem Pert

Set type: genes differentially expressed after treatment with a drug or compound
Resource: https://clue.io/

Up-regulated or higher (90):
NTRK2, SLC14A2, KCTD7, ANKRD12, CYP51A1, C1orf35, NFE2L1, AAGAB, PDGFRL, ADH5, IGHMBP2, INF2, ASPN, ATP6V0E1, ERVMER34-1, CD40, TBX10, PRKAG2, NQO2, ACTL7A, H2BC8, TBC1D1, PKP3, RPAIN, CTBP2,
EDEM3, MVB12B, PAX8, PLCE1, ITGA2B, DTL, ERG, ALOX5AP, NRXN2, ARHGEF12, ARIH1, DTNA, NRP2, DECR2, IL15, MLNR, ADCYAP1, APEH, CCHCR1, EPOR, APBA1, PTK2B, GNL3L, IMPG1, SH3BP5,
ACD, TFAP2A, HACL2, MBNL1, CTNNAL1, NEU2, CTSL, GFI1, ANK1, HSPA1L, SMC1A, HTR5A, RRP8, CTF1, DMWD, PPARG, KDM4A, HUS1, HAVCR1, TDRD3, JAK3, PRLH, IDUA, ASRGL1, PMAIP1,
PPFIBP2, JPT2, NPAS1, HMGA2, UBQLN2, CFH, TNK2, SCCPDH, CTRB2, NUDT21, TBC1D9B, LOX, SYNGR3, TFCP2, ETF1

Down-regulated or lower (114):
- GUK1 (guanylate kinase 1)
- HTRA2 (HtrA serine peptidase 2)
- ITGB3 (integrin subunit beta 3)
- GALNT1 (polypeptide N-acetylgalactosaminyltransferase 1)
- HES1 (hes family bHLH transcription factor 1)
- BBLN (bublin coiled coil protein)
- CEBPE (CCAAT enhancer binding protein epsilon)
- CNTNAP1 (contactin associated protein 1)
- APBB2 (amyloid beta precursor protein binding family B member 2)
- FBXW7 (F-box and WD repeat domain containing 7)
- CASP7 (caspase 7)
- ANKRD13C-DT (ANKRD13C divergent transcript)
- ABCF3 (ATP binding cassette subfamily F member 3)
- LAGE3 (L antigen family member 3)
- KIFBP (kinesin family binding protein)
- SENP6 (SUMO specific peptidase 6)
- ADI1 (acireductone dioxygenase 1)
- DCUN1D4 (defective in cullin neddylation 1 domain containing 4)
- EED (embryonic ectoderm development)
- CDC25A (cell division cycle 25A)
- PPIG (peptidylprolyl isomerase G)
- FXR1 (FMR1 autosomal homolog 1)
- CTNND1 (catenin delta 1)
- PRKACA (protein kinase cAMP-activated catalytic subunit alpha)
- ADGRB3 (adhesion G protein-coupled receptor B3)
- ATP6V0A2 (ATPase H+ transporting V0 subunit a2)
- SACK1E (scaffolding CK1 anchoring protein E)
- CCNA1 (cyclin A1)
- HMGCS1 (3-hydroxy-3-methylglutaryl-CoA synthase 1)
- CASP3 (caspase 3)
- CPLANE1 (ciliogenesis and planar polarity effector complex subunit 1)
- ASPH (aspartate beta-hydroxylase)
- GMNN (geminin DNA replication inhibitor)
- CHKA (choline kinase alpha)
- NTRK2 (neurotrophic receptor tyrosine kinase 2)
- CYP1A1 (cytochrome P450 family 1 subfamily A member 1)
- FOLH1 (folate hydrolase 1)
- PIP4K2B (phosphatidylinositol-5-phosphate 4-kinase type 2 beta)
- ST3GAL6 (ST3 beta-galactoside alpha-2,3-sialyltransferase 6)
- CD7 (CD7 molecule)
- HNRNPL (heterogeneous nuclear ribonucleoprotein L)
- ADCY2 (adenylate cyclase 2)
- DHRS2 (dehydrogenase/reductase 2)
- CCDC40 (coiled-coil domain 40 molecular ruler complex subunit)
- C2CD2 (C2 calcium dependent domain containing 2)
- ATP6V1D (ATPase H+ transporting V1 subunit D)
- PMPCA (peptidase, mitochondrial processing subunit alpha)
- ERBB2 (erb-b2 receptor tyrosine kinase 2)
- CDH2 (cadherin 2)
- KIAA0319L (KIAA0319 like)
- CIAO3 (cytosolic iron-sulfur assembly component 3)
- GUCY1A2 (guanylate cyclase 1 soluble subunit alpha 2)
- REX1BD (required for excision 1-B domain containing)
- KHDC4 (KH domain containing 4, pre-mRNA splicing factor)
- SPAG7 (sperm associated antigen 7)
- FDPS (farnesyl diphosphate synthase)
- ESRRA (estrogen related receptor alpha)
- GFRA2 (GDNF family receptor alpha 2)
- AKT1 (AKT serine/threonine kinase 1)
- RARB (retinoic acid receptor beta)
- LINC00652 (long independently transcribed non-coding RNA 652)
- APPBP2 (amyloid beta precursor protein binding protein 2)
- PPIB (peptidylprolyl isomerase B)
- TGFBR2 (transforming growth factor beta receptor 2)
- MYL9 (myosin light chain 9)
- CALR (calreticulin)
- SATB1 (SATB homeobox 1)
- DKFZP547G183
- BCAT1 (branched chain amino acid transaminase 1)
- GABRR2 (gamma-aminobutyric acid type A receptor subunit rho2)
- MAPKAPK5 (MAPK activated protein kinase 5)
- STAMBP (STAM binding protein)
- PNKP (polynucleotide kinase 3'-phosphatase)
- EVX1 (even-skipped homeobox 1)
- CNOT8 (CCR4-NOT transcription complex subunit 8)
- TXNL4B (thioredoxin like 4B)
- CAPRIN1 (cell cycle associated protein 1)
- CDKL3 (cyclin dependent kinase like 3)
- CCDC81 (coiled-coil domain containing 81)
- CALCOCO1 (calcium binding and coiled-coil domain 1)
- DEGS1 (delta 4-desaturase, sphingolipid 1)
- TIMM17B (translocase of inner mitochondrial membrane 17B)
- APOE (apolipoprotein E)
- LSR (lipolysis stimulated lipoprotein receptor)
- GAPVD1 (GTPase activating protein and VPS9 domains 1)
- HFE (homeostatic iron regulator)
- CAPNS1 (calpain small subunit 1)
- BCL7A (BAF chromatin remodeling complex subunit BCL7A)
- PLSCR1 (phospholipid scramblase 1)
- NR2F6 (nuclear receptor subfamily 2 group F member 6)
- EPS8 (EGFR pathway substrate 8, signaling adaptor)
- CNPY2 (canopy FGF signaling regulator 2)
- ATP5MJ (ATP synthase membrane subunit j)
- CD164 (CD164 molecule)
- PGRMC1 (progesterone receptor membrane component 1)
- GTPBP4 (GTP binding protein 4)
- AKR1C1 (aldo-keto reductase family 1 member C1)
- GABRG2 (gamma-aminobutyric acid type A receptor subunit gamma2)
- ACKR4 (atypical chemokine receptor 4)
- EID1 (EP300 interacting inhibitor of differentiation 1)
- CALU (calumenin)
- PNLIPRP2 (pancreatic lipase related protein 2 (gene/pseudogene))
- DIAPH1 (diaphanous related formin 1)
- BLCAP (BLCAP apoptosis inducing factor)
- CRHR1 (corticotropin releasing hormone receptor 1)
- PPP1R13B (protein phosphatase 1 regulatory subunit 13B)
- ADCY1 (adenylate cyclase 1)
- CACNA1I (calcium voltage-gated channel subunit alpha1 I)
- BMP1 (bone morphogenetic protein 1)
- STAT5B (signal transducer and activator of transcription 5B)
- ZNF862 (zinc finger protein 862)
- CDK16 (cyclin dependent kinase 16)
- ALDH18A1 (aldehyde dehydrogenase 18 family member A1)
- DDX19A (DEAD-box helicase 19A)
